indapamide-2361
Homo sapiens, Harmonizome dataset CMAP Signatures of Differentially Expressed Genes for Small Molecules

Set type: small molecule perturbation
Association: gene-small molecule associations by differential expression of gene following small molecule perturbation
Measurement: gene expression by microarray

Increased expression (98):
ACSM3, ACTA1, ADM, AKAP8L, ARHGAP44, ART1, ATP10B, ATP2A3, ATP6AP2, BAIAP3, BAZ1B, BMP7, BNC2, CCN3, CD22, CD58, CD70, CDC42EP4, CEACAM5, CFHR2, CHL1, CKB, CST1, CYP2A6, DGCR5,
DNASE2, DOCK5, DSC3, DST, ELOVL6, EVI5, EXOC7, EYA3, FBLN1, FCGR3B, FGFBP1, FGL1, FNTB, FOXJ3, FRMPD1, GABPA, GAD2, GFPT2, GNG7, GNS, GSTZ1, H2BC8, HERC6, HFE, HMOX2,
INO80D, INTS15, KCNS1, KLF2, LIMD2, LINC00115, LRP2, MAPK8IP2, MECP2, MISP, MLLT10, MRTFA, MUC3A, MUC5AC, NCOA3, NDE1, NELL2, NF2, PDE4DIP, PFKFB2, PKNOX2, PLAC1, PLK4, PRICKLE3, PTGDS,
PVR, QTRT1, RALGDS, RMND5A, RNF19B, RNF39, RUNX1, SCD5, SCUBE3, SEMA6A, SH2B1, SIDT2, SLC1A7, SLC9D1, SS18, STC2, SULT2A1, TGFA, TMCC1, TSC22D2, TTF2, WIPI2, ZNF675

Decreased expression (99):
ACP3, ACTR8, ADAM23, AGPAT3, AP1B1, APBB3, APPL2, ASB6, B4GALT2, BAP1, BMAL2, C11orf68, C3, C6orf47, CAPN1, CAPN5, CCDC6, CD37, CDA, CDCA4, CEL, CIC, CISH, CLCN6, COG7,
CXCR2, CYB5R1, DENND4C, DGAT1, DHRS11, DNAJC13, DNAJC17, DOK1, ELP6, F3, FBXL15, FBXW7, FCER2, FHIT, FHOD1, GBF1, GPATCH2, GPS2, GRINA, GTF2H3, H2AC14, HS1BP3, IRF1, KIF18A, KIN,
LOC729164, LSP1, LY6E, MAP3K20, MARCKSL1, MBNL3, MINDY3, MRM1, NCS1, NIPAL2, NLK, NSD1, OR7E156P, PIP5K1C, POLM, POM121, POMGNT1, PTCD2, PTGES2, PWAR5, RABL3, RHOBTB1, RNASEL, ROGDI, RUNX1-IT1,
SAC3D1, SLC12A9, SLC4A2, SLC9A1, SMR3A, SMYD5, SNX15, SOHLH2, ST3GAL5, STEAP3, STK25, TLR4, TM7SF2, TMOD3, UBQLN4, UNKL, XAB2, ZHX2, ZNF324, ZNF37BP, ZNF529, ZNF701, ZNF74, ZXDC
